Organism: Mus musculus (genes given as human orthologs)
Source: ChEA3 benchmark signatures
Content: genes that go up after a single transcription factor is knocked out, knocked down or overexpressed (GEO study)

Genes (288):
H2BC4, STMN1, ATP6V1B2, RPL41, CHGB, MACROH2A1, FOXQ1, H1-2, CELSR3, SCG2, EDF1, NUDT10, TLE4, SRP14, SCG5, UQCC2, TMX4, H19, EIF4E3, CAMK2N1, POMC, MTCH1, NAP1L5, UBB, RANGAP1,
RPL37A, AP1AR, GDAP1, ATP6V1E1, BEX3, ENPP2, TMIE, PRC1, PSMC2, CHGA, ATP5F1A, HDC, PPA1, NDUFS7, ARMCX3, NFYC, UQCRB, VPS28, LRRC24, SULT4A1, ROR2, CIBAR2, CGA, MED28, NDUFS4,
DNAJC6, SUMO2, NEUROD4, NDUFA1, GJA1, CCPG1, GHRHR, SLC35B1, DGKK, RAP1GAP2, RPS26, RPN2, UCHL1, COX17, PRNP, ABHD16A, PSMB4, ERH, PTMA, LRP11, ZFHX2, SSR2, PPP3R1, IFT20, AP3B2,
ATP6V0B, COPB2, MIEN1, RETREG1, CCT8, H2AC20, HACD3, SUMO1, NDUFV3, TMEM59, STXBP1, DAD1, KLHDC10, SOCS2, CGGBP1, FAM131A, IGSF1, BEX2, MORF4L2, ARL1, CNTN1, SLC25A33, TRIB2, ATP5MC1, ATP1B1,
WHRN, H2AC12, SLC66A2, CHCHD10, CACNA1H, AGAP1, FTH1, PCSK1N, SOD2, GPRASP3, OSTC, RBP4, TUBA1B, GLRX5, MRPL53, HSP90B1, VAMP4, HCFC1, VBP1, FXYD6, NPTN, PLCL2, MAPK8IP2, RAB27A, GNAS,
PRELID3B, SNRPN, COX6A1, SV2A, MAN2A1, ARHGAP44, NALF1, PLD3, DBP, NAP1L4, NPM1, SEC22B, SGK1, VSTM2L, NDUFS6, ACOT13, GNPTG, MRPS6, CKMT1A, GATA2, SESN1, TSPAN2, TCEAL9, CHD5, TUBB4B,
SVOP, RPS3, TIMM8B, H2AC15, ARL8A, PDIA3, STX1A, BBS4, SCG3, UBC, GAP43, CCND1, HTATSF1, PPM1E, CLDN11, SEC13, WBP2, TAX1BP1, UBL3, PNPLA2, ITM2B, CCND2, SYTL4, POU1F1, SYT11,
DUSP26, GNG10, N4BP2L1, AHI1, PFDN2, DDX39B, PSMC3IP, RAP1B, RPS20, H2AC7, NOP58, CARTPT, TIMM17A, MAPK8IP1, RESP18, NNAT, JKAMP, KLHL7, SLC25A5, FLYWCH2, PRKCZ, NR2F1, SLC6A6, SORL1, ROGDI,
APLP1, SYP, TMEM50A, TAB3, ANXA5, GH1, NUDT11, UQCR11, CALM3, RTN1, MRPS18C, SLC25A3, SYT4, TSHB, CADPS, FFAR4, RXRG, PSAT1, NME3, GNRHR, FAH, FADS1, PLA2G12A, CISH, PJA2,
TRAPPC2L, PPP1R11, COX6C, CHCHD1, NME1, RPS7, TPST1, UBXN1, PRKACB, LMTK1, LY6H, C12orf57, ATP2A1, TGM2, NDUFA8, RAB3A, PAIP2, SLC2A13, RBX1, TMED10, ERP29, SSR4, KLF9, DDX25, MYT1,
CTSB, BSCL2, MIS18A, FMO1, ATP5F1C, CST3, CYB561, THYN1, GNB2, ATP6V1D, SPTSSA, GABARAP, XIST, CBFB, MAGEE1, DCTN3, EBPL, KIF5C, TMSB4X, SERINC1, BAG1, CENPA, DNAJB9, KRTCAP2, GPRIN1,
CMAS, ERC2, RIMS3, GPRASP1, ARMCX2, GOLM1, DNER, PIM3, TMEM130, TANGO2, RPL36AL, USP33, SELENOK

Experiment: INSM1 KO MOUSE GSE46139 CREEDSID GENE 2298 UP
